# CPC005 HT29 6H-bntx maleate-10.0

Organism: Homo sapiens
Source: Enrichr library LINCS L1000 Chem Pert
Set type: genes differentially expressed after treatment with a drug or compound
Resource: https://clue.io/

Up-regulated or higher (193):
AASS, ACKR4, ACTG1, ADAM18, ADH5, ADO, ADRA2A, AGK, AK2, AKR1B1, AMDHD2, AMZ2, ANGPTL2, ANKRA2, ANKRD10, AOC4P, AP1M2, AP2S1, APEH, APMAP, APOE, ARHGAP33, ARHGAP35, ARHGEF2, ARID1A,
ARRB2, ASIC2, ASRGL1, ATN1, ATP11A, ATP1B2, ATP2C1, ATRAID, BAG4, BAP1, BATF, BCLAF1, BGN, BMP8A, BOP1, BSPRY, BTD, BTN2A2, C11orf71, C1QA, C1QB, C5, CACNG4, CACNG5, CALM3,
CAPN10, CASP6, CBX3, CCDC25, CCDC59, CCHCR1, CCL18, CCL25, CCR9, CD44, CD99, CDC14B, CDK4, CEACAM7, CENPS, CEP68, CEP72, CHD8, CHMP1B, CIB2, CITED2, CLN5, CLN8, CLU, CNPY2,
CNTN1, COL1A1, COPZ2, COQ8A, CREG1, CSF2RA, CSF3R, CTBP1, CTIF, CYLD, CYTH1, DDX23, DDX4, DICER1, DMD, DPM2, DSG2, DVL1, EIF2B3, EML3, EML4, EN1, ENPP1, ENSA, ESR1,
EVI5, EVL, EZH2, FAM149B1, FN1, FNBP1, FOXC2, GABRB3, GMPPA, GPATCH1, GRN, GULP1, GYG2, H2BC10, H3C11, HADHA, HAUS5, HAX1, HBB, HCFC2, HEBP1, HEMK1, HLA-DRA, HLF, HLTF,
HNF4G, HNRNPAB, HNRNPL, HOMER2, HSP90B1, HSPB1, HSPH1, IGHM, IKBKE, ILK, IMPG1, INTS3, ISG20L2, ITGB5, ITPR1, JPT2, JUN, KIF2C, KIF5C, KLHL21, KXD1, LAMP5, LAP3, LHPP, MCFD2,
MELK, MIA2, MPC2, MPIG6B, MYOZ2, NABP1, NR4A2, NREP, NUSAP1, PAN2, PHGDH, PKLR, PKP3, PPIL2, PRCP, PTK2B, PTMA, RAD50, REEP5, REG1CP, RFC2, RITA1, SEC22B, SH3BP5, SLC52A2,
SORBS3, ST8SIA3, STIMATE, STK11, STUM, TAOK1, TBC1D1, TBC1D9B, TCERG1, TCF12, TMEM230, TRAP1, UBE2C, UBQLN2, UGCG, UTP14A, VWA7, ZNF586

Down-regulated or lower (65):
- ADCY9 (adenylate cyclase 9)
- AKTIP (AKT interacting protein)
- ALDH9A1 (aldehyde dehydrogenase 9 family member A1)
- ALDOA (aldolase, fructose-bisphosphate A)
- ANK1 (ankyrin 1)
- ANK2 (ankyrin 2)
- ARIH2 (ariadne RBR E3 ubiquitin protein ligase 2)
- ARL6IP4 (ARF like GTPase 6 interacting protein 4)
- ASAH1 (N-acylsphingosine amidohydrolase 1)
- ATF4 (activating transcription factor 4)
- BCR (BCR activator of RhoGEF and GTPase)
- BLNK (B cell linker)
- BLOC1S1 (biogenesis of lysosomal organelles complex 1 subunit 1)
- BMAL1 (basic helix-loop-helix ARNT like 1)
- CA4 (carbonic anhydrase 4)
- CADM4 (cell adhesion molecule 4)
- CALM1 (calmodulin 1)
- CAMK2B (calcium/calmodulin dependent protein kinase II beta)
- CASKIN2 (CASK interacting protein 2)
- CCNC (cyclin C)
- CD24 (CD24 molecule)
- CD8B (CD8 subunit beta)
- CDC25C (cell division cycle 25C)
- CLEC1B (C-type lectin domain family 1 member B)
- CLEC2B (C-type lectin domain family 2 member B)
- CMPK1 (cytidine/uridine monophosphate kinase 1)
- COA1 (cytochrome c oxidase assembly factor 1)
- COPB2 (coat protein complex I subunit beta 2)
- DDB2 (damage specific DNA binding protein 2)
- DGCR6L (DiGeorge syndrome critical region gene 6 like)
- DYNLL1 (dynein light chain LC8-type 1)
- FAM163A (family with sequence similarity 163 member A)
- FEV (FEV transcription factor, ETS family member)
- FGF18 (fibroblast growth factor 18)
- FUBP1 (far upstream element binding protein 1)
- GABBR2 (gamma-aminobutyric acid type B receptor subunit 2)
- GAD2 (glutamate decarboxylase 2)
- GOLPH3 (golgi phosphoprotein 3)
- GUSBP11 (GUSB pseudogene 11)
- HESX1 (HESX homeobox 1)
- HK3 (hexokinase 3)
- HPN (hepsin)
- IDUA (alpha-L-iduronidase)
- IL27RA (interleukin 27 receptor subunit alpha)
- ITCH (itchy E3 ubiquitin protein ligase)
- JMJD6 (jumonji domain containing 6, arginine demethylase and lysine hydroxylase)
- JMJD7 (jumonji domain containing 7)
- KIAA0485
- LPGAT1 (lysophosphatidylglycerol acyltransferase 1)
- MMP1 (matrix metallopeptidase 1)
- NAV2 (neuron navigator 2)
- NUDT18 (nudix hydrolase 18)
- PDIA5 (protein disulfide isomerase family A member 5)
- PLCB3 (phospholipase C beta 3)
- PRUNE1 (prune exopolyphosphatase 1)
- RAB4A (RAB4A, member RAS oncogene family)
- RALB (RAS like proto-oncogene B)
- SPAG7 (sperm associated antigen 7)
- SYNRG (synergin gamma)
- TEAD3 (TEA domain transcription factor 3)
- TMEM8B (transmembrane protein 8B)
- TP53BP1 (tumor protein p53 binding protein 1)
- ZNF821 (zinc finger protein 821)
- ZNHIT2 (zinc finger HIT-type containing 2)
- ZSCAN18 (zinc finger and SCAN domain containing 18)
